Gene set: I-OMe-AG-538
Species: Homo sapiens
Database: Enrichr library LINCS L1000 Chem Pert Consensus Sigs
Set type: genes differentially expressed after treatment with a drug or compound
Resource: https://maayanlab.cloud/sigcom-lincs/#/Download

Up-regulated or higher (245):
ABCA12, ABCC3, ACAD8, ACSM3, ADCY1, ADM, ALDH1A1, ANO3, ANPEP, ANXA1, APLP2, AQP3, ARNT2, ASPM, ASRGL1, ATAD2, ATP6V1D, BANF1, BANK1, BBOX1, BCAM, BID, BSCL2, BTK, C1QA,
C2CD5, CA2, CALML5, CAPZA2, CAST, CCL19, CCNB2, CCT6A, CD1E, CD9, CDC25B, CDC42EP1, CDS1, CEACAM5, CELSR2, CENPE, CEP170B, CFD, CHORDC1, CIT, CITED2, CLEC4A, CLU, COL6A2, CPB1,
CPOX, CPVL, CR2, CRYBG1, CRYM, CSGALNACT1, CST3, CSTA, CXCL12, CYBB, CYP2A6, DAPK1, DCK, DHCR24, DHRS11, DKK1, DLD, DNAJA3, DPYSL2, DSC3, DSG1, E2F8, EAPP, EEF1A2, EIF1AY,
EIF5A, ERBB2, ESRP1, ETNK1, EXO1, EXT1, FCER1A, FGF13, FGFR1, FGFR3, FIS1, FKBP4, FOLR2, FOXC1, FOXG1, FXYD2, GAB2, GABRP, GATA4, GCC2, GMCL1, GPR37, GPR88, GRB14, GTPBP8,
HACD2, HCK, HLA-DMB, HLA-DQA1, HLA-DQB1, HMOX2, HOXB7, HOXC6, HSPA1A, HSPA8, IARS2, IFRD2, IGSF6, IL13RA1, IL18, IL1R2, ITGB1BP1, KCTD3, KDM5D, KIF18A, KIF23, KRT14, KRT15, KRT5, KRT6A,
KRT6B, KRT81, LACTB2, LGALS2, LGALS3, LRRC31, LSM5, LST1, LY6D, LY6E, LYZ, MAD2L1, MALL, MAOB, MAP3K5, MAP7, MARCKS, MAT2A, MAVS, MB, MCOLN1, MET, MPDU1, MS4A1, MSMB,
MT1E, MUC5AC, MUC5B, MYBPC1, MYH10, MYRF, NDC1, NMU, NNMT, NPTX2, NPY, NPY1R, NR2F2, NRGN, NRN1, NTRK2, NTS, OIP5, ORC1, PCSK1, PDZK1, PDZK1IP1, PEX11A, PI3, PKP3,
PLEKHA5, PON2, PRKAR2B, PRR11, PRSS3, PSAP, PSMC3, PSPH, PUF60, PXDN, RAB3B, RAD51AP1, RBM38, RBP4, RNF167, RPS4Y1, RRM2, RRP8, RRS1, S100A14, S100A7, SAP30, SECTM1, SELENOP, SERPINB2,
SERPINB3, SERPINB4, SGK1, SHTN1, SIRPA, SIRT3, SLC27A2, SLC27A3, SLC3A1, SLC43A3, SLCO3A1, SMPDL3A, SNX10, SORBS3, SP140L, SPATA20, SPINK2, SPINK5, SPON2, SPRR2B, SRC, STIP1, STRN3, SYNGR3, TACSTD2,
TARP, TBL1XR1, TCTA, TEX261, TKT, TLE4, TM7SF2, TNFAIP2, TNFRSF21, TNPO2, TOMM22, TPBG, TSPYL5, TUBB2A, TXNDC9, UGT2B28, UNC119B, VNN1, ZDHHC11, ZNF512B

Down-regulated or lower (248):
ACKR3, ACSL5, ACTA2, ADAMTS5, ADGRF5, ADGRL4, ADIRF, AGO3, AHI1, AKT3, ALOX5AP, ANGPTL2, ANKRD28, ANXA6, AP3S1, APBB2, ARB2A, ARHGEF6, ARL8B, ARMCX2, BAG2, BCHE, BRD2, BTG2, CBLB,
CCL20, CCL4, CCNA1, CCND2, CD14, CD200, CD320, CDA, CEACAM1, CHD7, CHD9, CHRDL1, CLIP3, CNOT4, COL14A1, COL9A2, CORO1A, COX6B1, COX7A1, CREB3L2, CSRP2, CST1, CXADR, CXCL2, CXCL3,
CXCL8, CYP4B1, DACH1, DACT1, DIMT1, DIO1, DIPK1A, DNAJB9, DNTTIP2, DPEP1, EDNRA, EDNRB, EFEMP1, EGFL6, ELK3, ELMO1, EMP2, ENC1, ENPP4, EYA2, F8, FABP1, FABP4, FAM107A, FBLN1,
FBXL12, FKBP11, FMOD, FNDC3B, FXYD3, GEM, GJA1, GNAS, GOLGA8H, GOLIM4, GPATCH8, GPM6B, GPX2, GPX7, GSDME, GSTM3, GSTT1, GTF3A, HEBP1, HK1, HSD11B1, HSD17B4, HSDL2, ID3, IFI44,
IFI44L, IFI6, IFIT1, IFIT3, IFIT5, IFITM1, IGF1, IL1B, IL1RAP, IL6, INHBA, ISLR, JAM2, JMJD1C, JUNB, KCNN4, KLF9, KRT19, KRT23, LAMB1, LAMC2, LBH, LDLRAD4, LEPR, LIF,
LIMCH1, LIPG, LRP4, LRRC32, MAB21L2, MAF, MAMLD1, MAN1C1, MAP2K5, MARK1, MECOM, MGP, MID1, MLF1, MLLT3, MMP19, MNT, MPDZ, MRPS16, MX1, MX2, MXRA5, MYH11, N4BP2L2, NAP1L3,
NCAM1, NEBL, NEUROD1, NMB, NME5, NMRK1, NR4A2, NTM, OAS2, OLFM4, OLFML2A, OLFML3, PCDH17, PDE1A, PDGFRA, PFN2, PGAM1, PIK3R1, PITPNC1, PLAT, PLAU, PLCE1, PLN, POLR2I, POSTN,
PPP2R5E, PROM1, PRPF4, PTCH1, PTGIS, PTN, PVALB, RAB11FIP1, RAI2, RARRES2, RBL2, RBP1, RBPJ, RGCC, RGS16, RNF128, RNF43, RRAS, RSAD2, RUBCNL, RUNX1T1, S100A2, SAR1A, SCG5, SCGB1D2,
SCGB2A2, SCRG1, SEC61B, SEMA3C, SERPINF1, SERTAD2, SETBP1, SFRP4, SH3BP4, SKP1, SLC26A2, SLIT3, SMARCA1, SMYD2, SMYD3, SPG11, SPINK1, SRPX, STAM, STARD13, STK26, STON1, TBC1D1, TBCB, TEK,
TENT5A, TGFBR3, TGM2, TIMP3, TMEM47, TRAPPC3, TSPAN12, UCHL1, UGGT2, VCAN, VDAC2, VLDLR, WASL, WDR7, XAF1, ZDHHC6, ZEB1, ZNF331, ZNF415, ZNF423, ZNF573, ZNF586, ZNF91
